Set: Genes Up-Regulated In Genes Changed In HDACi 4B Vs Vehicle Treated Friedreich Ataxia Patient Blood Cells GSE30933
Species: Homo sapiens
Database: Enrichr library HDSigDB Human 2021
Study: GSE30933
Set type: gene signatures collected for Huntington's disease research
Resource: https://www.hdinhd.org/

Genes (653):
CDCP1, H4C6, PRRT2, MAPRE2, PATJ, ALPP, ITGA3, LYST, SYP, LRRC56, PPP1CB, SAV1, GSTM3, CD96, TEAD2, CDC7, SPRY1, DUSP8, MYO1C, PNMA2, BNIPL, CDKN1C, DOCK9, TNFSF4, SERPINE2,
LRATD2, ZNF518B, ADAMTS6, RLN1, LZTS1, YPEL5, CPT1C, H4C16, LCK, SLC25A23, P4HA2, TMEM106C, TCFL5, KATNAL1, GPRASP2, ABCB1, TPST1, PCMT1, FBXL16, SYNGR1, AHR, RNASE2, SYTL3, JSRP1, SMAD3,
TNFRSF10D, CLHC1, CKB, MS4A6A, ATP8B2, ZDHHC19, SLC2A14, LTBP4, SLC25A51, SYT11, ORMDL1, PRSS3P2, LZTS3, MORC4, ZFP2, WNT10B, SPRED2, BTG1, MT3, ACYP1, NTN5, MAPRE3, SYTL2, GSPT2, ARL3,
PDCD4, CARD10, FHL1, TMEM59L, SLC44A2, WDR54, SMAGP, ZNF346, SIRPG, ABHD8, MAP4K2, H4C3, TRIP10, HABP4, H4C4, PCOLCE, LAYN, TM7SF2, METRN, FLYWCH1, ELAPOR1, ITK, FAM241B, DYRK3, FXYD1,
AMOT, PLAG1, ADTRP, H2AC4, NPAS1, MXRA7, B4GALNT4, CHD7, ZBTB21, FBLN5, CDK6, SKAP1, RALGAPA1, EEF1A2, A4GALT, FANCE, TRIB3, STX1A, SEMA4F, RCOR3, THEM6, PWWP3A, CAPN12, EFHD1, H4C11,
PRRT3, MEX3B, CLDN7, MYCBP2, PRKCQ, CLIP3, PIP4K2B, NDFIP2, JAG2, MBOAT7, RDH16, CLDN12, TNFRSF10B, DLK2, UBQLNL, MYOM1, TRIM7, TXK, SEC62, TNFRSF10A, AXIN2, H4C5, ADGRA2, MYL6B, NPAT,
MFGE8, CEP95, CCDC14, KLF12, ITGB7, RNASE3, NRGN, ZDHHC11B, RING1, SYNJ2, ICAM4, ZBTB33, YPEL4, ADARB1, TUT4, COL9A2, REM2, CLDND1, UPK1A, GTF2IRD1, ANGPTL6, PRKCH, CXADR, SHISA2, BICDL1,
NECTIN3, ADCY4, ZNF841, ATP23, PHLDB1, BET1L, SEL1L3, CD5, TMEM14A, PLEKHH2, SLC29A2, VCL, ITM2C, ABCA3, TUFT1, TMEM156, FAM171A1, GNG8, ALPI, DLL1, ATP2B4, CAMLG, CAMK2N1, MYH10, RPS6KA5,
OCIAD2, ZNF281, TIPARP, NCKIPSD, RTN2, RECK, FBXO34, FXYD2, B4GALT4, CCR7, FARSB, ENPP4, NLGN2, FRMD6, XPC, FLT4, TMEM169, SAMD1, SALL2, JMJD1C, STAT4, GALR2, PFN2, PLEKHG2, TBL1Y,
HSF4, SRRM2, SIRT4, ICA1L, TTC3, RELL2, ZNF836, RFESD, ZNF541, RAB6B, PLXNB1, ZSCAN18, GCHFR, STARD10, MEP1A, BCL2, NUDT10, GAMT, ZMYM2, ARMCX5-GPRASP2, DNAAF11, ACBD4, ODAD3, PHF13, F2RL1,
BICRAL, FGF9, SLC16A10, HOXA5, SUSD3, FAM184A, GRIN3B, CACNA1F, PCGF2, TNFRSF10C, ASAP3, LAMA5, PIK3IP1, RICTOR, CALY, EIF5A2, FYN, ZBTB20, NOXA1, SEMA4D, LTA4H, RAPGEF6, NAV1, ISYNA1, PTH2,
LONRF3, P2RX1, MARCKSL1, SYNGR3, GNL1, ZNF526, KLRG1, RAB3IP, PMCHL2, PRDM8, TJP3, FAM117B, KLF9, KLHDC1, FOXO3, SOX8, TBL1X, CLEC5A, TENT5C, ALPK2, LHX2, MYADM, TBL1XR1, L3MBTL3, CCNB1IP1,
HERC2, EML4, TSHZ3, ALPG, CD55, PLXDC1, GABBR1, GPN2, TCEA3, GPR171, BRD4, MAMLD1, POMGNT2, ABLIM2, KAT6A, ARHGAP12, RHOC, H4C1, PRKAA1, BCL9, ADAMTSL5, RALGPS1, PGM2L1, DNAJB2, MGP,
KANK3, OCEL1, ICAM2, MAGT1, CR2, PRSS1, QTGAL, H2AZ1, PRSS2, CNPY4, H4C14, L1CAM, TRAPPC2, ABHD18, CUBN, LPIN1, SPINK2, TUBB3, SLC23A2, GPC2, CYFIP2, STAMBPL1, ZNF217, H4C2, LY9,
H4C8, NABP1, COL6A3, BCL6, PRSS3, NCKAP1, ROBO3, ARMCX2, AP3M2, ZNF219, DOCK3, LMOD3, ATP6V0E2, ZFP14, GPR174, ANG, SLC2A3, ANK3, MXD1, PLAC8, H4C9, TRPC1, IL18R1, FGFRL1, MTMR11,
GYPC, FGF11, CNR2, ADAMTS4, CLEC12A, FNDC11, FAM216A, FBXO44, RNASE4, RWDD2A, BCORL1, KRT2, TLCD3B, XYLT2, SLC17A7, SUCNR1, BAIAP2L1, DNAJC28, PMCH, MRPS6, TSPAN7, LMBR1L, POU4F1, PLEKHA5, ANO8,
ICA1, ZDHHC9, PRKCB, PYGO2, ARL4A, ATL1, H1-10, REEP5, H2BC5, SLCO4C1, KRT18, RADX, SLC25A52, SLC22A17, ZNF267, PRR7, TMEM44, SEPTIN6, RETREG1, LRRC1, BIRC3, CDS1, HSPA2, FSD1, IFT140,
SLC38A1, SAMD14, FAM107B, CYP2R1, MST1, CNN3, SMARCD3, FOXD2, ICAM5, PCSK1N, CPLX1, PELI2, BCL11B, CAMTA1, WDR33, DHDH, CGN, S1PR1, PPFIA3, LAPTM4B, HSD17B7, ATP6V1E2, F12, CLIC5, TMEM200A,
PRG4, H2AC8, ZDHHC11, PIAS3, SNRK, EFNA1, MST1L, ECRG4, CBX7, MCM8, SGCE, SLC16A11, CCDC66, PRXL2A, ITGB1BP2, NMRK1, MLLT11, AGTPBP1, MPZL2, BSPRY, CDKN2C, SP140L, NFE2, NUDT11, DBN1,
SH2D1A, HTRA1, NDE1, FILIP1L, ZNF827, COL7A1, H4C12, EFEMP2, ADAM28, SOX4, EPB41L5, CEP70, SLFN13, CHD9, ABLIM1, FBXO2, NCR3, H4C15, TCEA2, N4BP2L2, YPEL2, COL6A2, QPCT, CYP4F22, PFKM,
STK17B, SLC26A6, MTURN, SERINC5, ANXA11, REXO5, SIRPB1, C1RL, ZBTB16, SPON1, JARID2, SMYD3, CNFN, EPHA1, ADGRL1, FEZ1, TNNT1, HOOK2, SPEG, TRIM69, LYPD3, KCNH3, DYNLT3, DIXDC1, P3H3,
PLEKHH3, SLFN11, STPG1, SARAF, ERRFI1, CXCR4, HCFC1R1, CAPN11, TSPAN9, MS4A6E, SERPINI1, RIMS3, SV2A, CERCAM, STRBP, MRGBP, PLCL2, NT5DC2, SLC35D4, CD44, PDZD4, TMEM71, CAVIN1, ANXA1, NLRP12,
MAP3K6, FXYD7, HACD4, EXTL2, GTF2A1L, MAOA, MCEMP1, RBM17, SPARC, HSD17B8, RAB11FIP5, SLC30A7, CNTNAP1, PDZD7, TMEM243, TBPL1, MDC1, TXLNB, H1-2, IGIP, ERBB3, ELOVL4, SEPTIN3, TRIM46, RALA,
KIF1B, CORO6, PDE7A, NKD2, PPP1R16B, FZD3, FYCO1, PTK2, SLC29A1, NRDE2, RHOBTB3, TNFAIP3, DNAJC12, STAG3, YJEFN3, ST8SIA1, TUBB4A, CXXC5, NRSN2, PURB, HIP1R, ERP27, HSD17B6, LRRC20, NRM,
ZNF786, DDIT4, SH3BGRL2, GRPEL2, HNRNPDL, ARAP3, MTERF4, LNX2, TIPE1, ZNF580, GFI1, BCOR, XPNPEP2, RINL, PKN3, CEP68, ZFP90, PPP1R13L, SLC44A1, ZNF821, NIPSNAP1, GATAD2B, ARID5B, H4C13, SUSD4,
COL18A1, S100Z, RNF24, CRIP2, TRNP1, NMB, IL18, FBXO32, SOX12, RLN2, CNST, ENO2, OVGP1, GSE1, MPZL1, BEX3, TMUB1, ARHGAP32, RPL37, PCSK5, ANAPC16, PMCHL1, SP140, PODXL2, RNF144A,
SELENOM, DENND2C, GOLGA7B
